# CPC020 VCAP 6H-BRD-A31312900-10.0

Organism: Homo sapiens
Source: Enrichr library LINCS L1000 Chem Pert
Set type: genes differentially expressed after treatment with a drug or compound
Resource: https://clue.io/

Up-regulated or higher (21):
- AKR1C1 (aldo-keto reductase family 1 member C1)
- ANXA11 (annexin A11)
- APEH (acylaminoacyl-peptide hydrolase)
- APOBR (apolipoprotein B receptor)
- B3GALT4 (beta-1,3-galactosyltransferase 4)
- BCAT1 (branched chain amino acid transaminase 1)
- CASP2 (caspase 2)
- CAV1 (caveolin 1)
- CCHCR1 (coiled-coil alpha-helical rod protein 1)
- CDK5RAP3 (CDK5 regulatory subunit associated protein 3)
- CHRNA3 (cholinergic receptor nicotinic alpha 3 subunit)
- CISD1 (CDGSH iron sulfur domain 1)
- CXCR3 (C-X-C motif chemokine receptor 3)
- DUSP3 (dual specificity phosphatase 3)
- FEZ2 (fasciculation and elongation protein zeta 2)
- PAK4 (p21 (RAC1) activated kinase 4)
- PLCB3 (phospholipase C beta 3)
- PLS1 (plastin 1)
- PUDP (pseudouridine 5'-phosphatase)
- SPAG4 (sperm associated antigen 4)
- TMCO1 (transmembrane and coiled-coil domains 1)

Down-regulated or lower (12):
ADCK2 APOE ATP2A3 CDC14B GAPDH IFT81 IMPDH1 MSX1 OR10J1 PSG3 SULT1E1 TBC1D1
